MAF
Homo sapiens, Harmonizome dataset CM4AI KOLF21J CRISPRi Gene Perturbation Atlas

v-maf avian musculoaponeurotic fibrosarcoma oncogene homolog. The protein encoded by this gene is a DNA-binding, leucine zipper-containing transcription factor that acts as a homodimer or as a heterodimer. Depending on the binding site and binding partner, the encoded protein can be a transcriptional activator or repressor. This protein plays a role in the regulation of several cellular processes, including embryonic lens fiber cell development, increased T-cell susceptibility to apoptosis, and chondrocyte terminal differentiation. Defects in this gene are a cause of juvenile-onset pulverulent cataract as well as congenital cerulean cataract 4 (CCA4). Two transcript variants encoding different isoforms have been found for this gene. [provided by RefSeq, Jan 2010] (NCBI Entrez Gene Database, 4094)

Set type: gene perturbation
Association: gene-gene perturbation associations by differential expression of gene A following perturbation of gene B
Measurement: gene expression by RNA-seq

Increased expression (270):
STARD6, GPRASP3, CACNA2D4, KCNK15, SWSAP1, CYP2C8, RORC, GOLGA6B, SLC47A2, ZNF467, EGR2, PCDH12, IL5RA, GABRA4, NPSR1, SPATA25, GOLGA8H, CYP27B1, THSD1, LRRC63, UBE2L5, KCNA3, SLC5A4, RASSF9, NCR3LG1,
KCNJ9, CYB5R1, RASSF10, SIRPB1, SPINK4, MUC5B, CARD18, FAM167A, CELA3B, MUC1, SLC46A2, GPR162, PLIN4, HEATR9, ENTHD1, SLC46A3, SLC28A2, FETUB, ADAT3, C1GALT1C1L, ASGR2, OXT, B3GNT8, TRPC5OS, CLEC14A,
GSTT2, INTS1, RNF39, RUVBL2, TTLL8, CRH, CD300A, SFXN3, SHCBP1L, SLC39A4, BRINP3, ADAMTSL2, F7, B3GALT2, TMEM71, GLRA3, PRR29, ABCC9, SPATA31G1, LTB4R2, VN1R1, STMN2, ABCC12, TMPRSS6, WNT16,
DOK7, MYL10, ZNF441, LRTM3, IMPG1, SMIM40, MAB21L4, MSANTD5, ACKR5, LITAFD, NHERF4, AKAIN1, MUCL3, CFAP299, CHCT1, GARIN1A, TEKTIP1, TAFA3, PLPP4, ZNF705D, C15orf62, GATA3, TNFRSF18, PCDHB13, PCDHB14,
NKX2-2, LIPF, ATP13A5, PVRIG, ARHGDIB, NDRG1, SIX2, UPK3B, CCR6, AKR1D1, CATSPERD, SDR16C5, DLK1, OR13H1, GDF6, GPR83, SAMD15, OOSP1, MPPED1, GLIPR1L2, S100B, CCK, ZNF285, HIC1, LGALS14,
CSF2RB, CLIC2, DNAH10, CSTA, SPANXC, ARR3, CYSLTR1, SOSTDC1, PBK, ERICH6B, GAGE10, LRRC46, FNDC8, PLA2G4E, PAG1, TBPL2, LRRC32, CABP7, ORM2, APOB, PCDHGB1, CCDC152, LHX5, TDRD10, TPSB2,
P2RY13, SERPINA5, SVOP, CHRNA6, VWA3A, VWA3B, TEKT2, TEX19, TEX12, LENEP, APBB1IP, TTC9B, FAM209B, MORN5, SMIM17, VSTM1, CPA2, CLEC4C, HLA-DOB, MAMLD1, NDNF, POU2AF1, WDR3, ALDH3A1, CFH,
CHRDL2, S100Z, OR52N4, PGM5, ANXA1, SDSL, ADRA1B, GOLGA8R, MSRB1, ANGPTL3, IRX4, CAMKK2, BTBD16, DHRS9, TWIST1, RBP4, R3HDML, MRGPRX3, GHRH, PXN, WNT2, SLITRK2, FOSB, IL12A, GFY,
DAND5, GBX1, GPR149, PRAM1, PTGDR, DBX2, CELA2B, TRPM8, OR11G2, CLCA1, POTEI, ZCCHC24, TMSB15B, PCGF2, ARHGAP21, ZMPSTE24, PFKM, IRF2BP2, LINC02560, ZNF563, COG3, HOMER1, CLCF1, RAMP3, SLC5A12,
ASB9, MPDU1, CDHR4, NPNT, RSPH6A, ZNF497, BCAP31, CMTM1, S100A2, CFAP53, LCN12, NAA30, TIAM2, PABIR1, FMR1, SLC9A1, TMEM250, MARF1, HUWE1, TMEM47, RIPK2, ZNF286A, COBLL1, BSPRY, CHAF1B,
VDR, FNBP4, PI4K2A, BKGD, L3MBTL1, STARD9, FRMD4A, PPM1B, CD58, MLYCD, OMG, ZNF502, MAPK8IP1, ANAPC16, TMEM178A, CIRSR, GGT7, RPS6KA6, PCNX3, ZBED11

Decreased expression (109):
ELAPOR1, REEP6, LPIN3, PIWIL2, GLP1R, BBS12, BIK, PLK3, SERTAD4, ELF3, MEP1B, CD34, SWT1, CCDC154, WLS, KCTD4, SAP25, SLC34A2, PON3, GGT1, ASPA, TWIST2, FCRL5, FAM194C, FTCD,
RLN1, DPPA5, GNRH1, CLBA1, CXorf38, TSHR, CYP4Z1, CNTFR, TSACC, LRRK1, EOLA1, MDGA1, ANKRD55, CHST13, CRACDL, JHY, PAQR9, ZNF419, TMEM272, SMPD3, ADRA2A, PCDHGB6, DENND1C, ZNF823, USHBP1,
RAG2, RSPH4A, HS1BP3, GAB3, RAD51AP2, MRPS18B, IL21R, WFDC1, GOLGA6L10, GNGT2, MERTK, TPST1, GPR135, RMDN1, RASGEF1C, SLC4A10, ZNF385D, ERV3-1, IFT70A, DNAJC27, R3HDM4, SIGLEC10, HEPHL1, PAH, DCDC2,
USP49, PID1, ETFBKMT, ABI3, KRTDAP, C11orf52, ZNF484, SUMO4, MT1F, PTPN12, ERVK3-1, SLC35E2B, DIPK1B, NOAZFP, LOC107985101, NPIPB6, CKAP2, ZNF326, GAL3ST1, CEP350, OAF, PRPF38B, PRUNE1, AACS, SLC2A6,
STX12, LOC124903233, TAC3, MADD, PPM1G, NTM, GNL2, CENPN, SCLT1
